Mitoxantrone (dihydrochloride)_NCI-H2347
Homo sapiens, Harmonizome dataset Tahoe Therapeutics Tahoe 100M Perturbation Atlas

Mitoxantrone (dihydrochloride) perturbation in NCI-H2347 cell line (Tahoe Therapeutics)

Set type: drug perturbation
Association: gene-drug perturbation associations by differential expression of gene following drug perturbation
Measurement: gene expression by RNA-seq

Increased expression (100):
ABTB2 DCBLD2 HIVEP2 CTNNB1 INTS6 UBE2E2 TSC22D2 HNRNPH1 HNRNPA1 FNDC3B NFKB1 FHIP1A EPS8 ALCAM MCL1 ABL2 ZSWIM6 NEDD4L VGLL3 CCNL1 NABP1 RYBP RAB7A PPP1R13B DST
MAP4K4 AKAP13 PTK2 NTN4 IFRD1 KIAA1217 CHD1 SGMS2 G0S2 MBNL1 HSPA8 LRRFIP2 FXR1 DYRK1A SSBP2 BRD2 MAP4K5 MEF2A FHIT SIPA1L1 DENND4A PPP1R15A TRA2B TUFT1 SEPTIN11
EGR1 SPTBN1 ATP1B3 GRAMD2B BIRC3 NPTN SMG7 RNF145 ASAP1 USP53 CAMSAP2 VMP1 C3orf52 PPARD RASA2 DHX9 HSPA9 PLEC TBL1XR1 TRAF3 BHLHE40 HUWE1 SPSB1 CHKA WWC1
RHEB SPTAN1 PPARG IARS1 HYCC1 PAPOLA HSP90AA1 GLS2 LHFPL2 COL8A1 USP15 DNAJC3 NFAT5 NCKAP1 SMC4 HNRNPDL NPM1 WNK1 SETD5 EEF1A1 DMXL1 TMEM131L ATP2A2 GLCCI1 CNNM4

Decreased expression (100):
FN1, TMSB10, GAPDH, S100A6, ACTG1, TMSB4X, IFI27, ITGA2, PTMA, SOX4, LIMCH1, YWHAZ, IGFBP3, FBXO32, LPP, NDRG1, POTEF, LAMB3, NPEPPS, P4HA1, GPRC5A, IFI6, RPL34, ERO1A, LMO7,
CSTB, LY6E, ISG15, CD2AP, S100A10, FAM3C, HSP90B1, IFI16, TMEM165, TPI1, TOP1, RPS19, PARP14, IFITM1, BASP1, ZFP36L1, PGK1, WSB1, ENO1, FTH1, EIF1, LOC112694756, RPLP1, BZW1, F3,
IFITM3, RPL8, MDK, GNAS, TPM4, RPL23, UBC, S100A9, AHNAK, TM4SF1, ITCH, STRN3, ARID4B, EPCAM, TPT1, RPL12, RPL32, LGALS3, HLA-A, LMNA, CALR, RPS21, CANX, LDHA, CCND1,
DDX60, LMAN1, RPLP2, RAB11FIP1, TMEM123, PLOD2, CTSB, MRPS6, KRT8, SERPINB1, RPL19, HLA-E, COXFA4L3, KRT18, RPS6, HLA-B, ANTXR2, CTSD, ARRDC3, EIF4G2, H1-0, HDLBP, HSPB1, SFTPA2, RPL26
